# PROCR

Organism: Homo sapiens
Source: Harmonizome dataset CM4AI KOLF21J CRISPRi Gene Perturbation Atlas
Set type: gene perturbation
Association: gene-gene perturbation associations by differential expression of gene A following perturbation of gene B
Measurement: gene expression by RNA-seq

protein C receptor, endothelial. The protein encoded by this gene is a receptor for activated protein C, a serine protease activated by and involved in the blood coagulation pathway. The encoded protein is an N-glycosylated type I membrane protein that enhances the activation of protein C. Mutations in this gene have been associated with venous thromboembolism and myocardial infarction, as well as with late fetal loss during pregnancy. The encoded protein may also play a role in malarial infection and has been associated with cancer. [provided by RefSeq, Jul 2013] (NCBI Entrez Gene Database, 10544)

Increased expression (263):
ARL5C ROBO4 CTRC HPCAL4 SCN2B KNG1 CD1D SPINK6 CABP4 NANOS3 TMEM176B GLUD2 SCGN CHRND ALK RHOXF2 DTHD1 SCRG1 LIPC ARHGDIB ARHGDIG SLC22A16 P2RY6 COL19A1 UPK3A
CST11 OR1A1 RAX PCDHB6 CYP4F12 ADAMTSL5 FSCN2 TNS4 PRSS36 MAGED4 RIMBP3C ACOT12 PTGS2 CPLX3 LUZP4 CA1 KCNMB1 GYPB PKD1L1 MYBPC1 IQCC SH2D6 MCM6 AIFM3 MTTP
SLC16A8 PLCH2 GABRA4 FAM86B1 NMUR1 SPMIP11 TEX46 ETFBKMT H4C1 TTLL13 H1-6 H2BC1 CES4A ELFN2 HAO2 YIPF7 ST6GALNAC2 TEX13C CFAP107 CPHXL CIROZ LOC114841035 EPCIP ADAMTSL4-AS2 CIMIP3
H3C13 H4C12 H3-7 SERTM2 TRIM75 ARMH2 MGAM RHCE PDF C7 CCR9 GJD4 INSRR C1QL2 BHLHA9 ZIC4 CXCL16 MEOX2 CCR6 CLEC3A STARD6 PLEK2 LRRC70 NTHL1 RAB36
GRAP TSPAN8 KHDC1L CLEC6A PRDM6 DLK2 PCDHGC3 MOV10L1 LRRC71 IRF8 SLC22A6 CBX8 KCNK2 LRRC43 CCDC154 WFIKKN2 GLB1L2 EPHA5 SERPIND1 ONECUT3 NT5DC4 FOSB PRSS51 KRT17 PRRX1
CARD6 PLGLB1 SIGLEC11 AMER2 OIP5 KCNK7 CLEC4G TAF7L DRD1 TMEM130 SERINC4 IFITM5 HSD17B8 ZCCHC18 CST5 CEBPA KLK4 FSHR UTS2B SPEF2 APLNR SLC4A1 CRYBA4 SLITRK1 B4GALNT2
RNF222 KLHL10 HTR4 PCDHAC2 SLCO1C1 EIF4E1B SLX1B SGCG ZPLD1 HLA-DMB CCDC87 MB RP1 MEIOB LANCL3 C10orf105 IL23A CLEC2B MMP12 CD86 RGS8 FGF18 MYLK2 LGALS12 COL22A1
APOL3 XIRP1 INCA1 GALNT15 LY6G6D PTCRA TTC36 THEM5 SPARCL1 KY TSPAN10 SLC26A7 ZNF141 GPATCH8 GOLGA8A RICTOR ATP6V1H UBTD2 DESI2 ORC5 MOSMO CEP85L TRPC5 EPHB4 WDR47
ADRA2B TAPBPL CES3 NBPF8 HTR1E AZIN2 PRRC2A EGFR PITPNC1 FREM1 DNAJB12 RCBTB1 ZNF517 MAP3K12 PLCB4 ZPBP STRN MACC1 MTRF1L NDUFS3 VEZF1 ADAMTS17 EFNA5 ISG20L2 TUBGCP2
YIPF3 FLII GLCCI1 SSX2IP SMIM14 NUP153 GPR158 GARRE1 RERE CEMIP CTBP1 PNPO CRLF1 KCNJ3 KLF3 SLC25A21 MEGF10 NSUN4 KIT KRI1 FBXO7 ZDHHC7 CRAT KLK13 PTH2R
PIK3IP1 FANK1 MGAT1 APOBEC3B LINGO3 RNF207 FAT2 NOTCH2NLA RIMKLB TERT TAF7 ZFP82 AMBRA1

Decreased expression (132):
- BTBD18 (BTB domain containing 18)
- CD300A (CD300a molecule)
- IL12A (interleukin 12A)
- KCNJ9 (potassium inwardly rectifying channel subfamily J member 9)
- STKLD1 (serine/threonine kinase like domain containing 1)
- DDX47 (DEAD-box helicase 47)
- POMC (proopiomelanocortin)
- EBF1 (EBF transcription factor 1)
- ERICH1 (glutamate rich 1)
- IRF9 (interferon regulatory factor 9)
- FAM86B2 (family with sequence similarity 86 member B2)
- LCP1 (lymphocyte cytosolic protein 1)
- CRYGS (crystallin gamma S)
- SHBG (sex hormone binding globulin)
- RHOV (ras homolog family member V)
- KIF22 (kinesin family member 22)
- ABCG4 (ATP binding cassette subfamily G member 4)
- ARSI (arylsulfatase family member I)
- THRSP (thyroid hormone responsive)
- C4orf33 (chromosome 4 open reading frame 33)
- TESK1 (testis associated actin remodelling kinase 1)
- LCAT (lecithin-cholesterol acyltransferase)
- CBLN1 (cerebellin 1 precursor)
- CHRNA4 (cholinergic receptor nicotinic alpha 4 subunit)
- FOXI3 (forkhead box I3)
- ADPRH (ADP-ribosylarginine hydrolase)
- SH2D2A (SH2 domain containing 2A)
- PFN4 (profilin family member 4)
- C1orf202 (chromosome 1 open reading frame 202)
- INSL3 (insulin like 3)
- CCDC194 (coiled-coil domain containing 194)
- KRABD3 (KRAB domain containing 3)
- GNG8 (G protein subunit gamma 8)
- FBXO43 (F-box protein 43)
- IDO2 (indoleamine 2,3-dioxygenase 2)
- CD52 (CD52 molecule)
- KCNAB3 (potassium voltage-gated channel subfamily A regulatory beta subunit 3)
- NPSR1 (neuropeptide S receptor 1)
- NBPF14 (NBPF member 14)
- CCDC22 (CCC complex scaffolding subunit CCDC22)
- AFAP1L2 (actin filament associated protein 1 like 2)
- PYGM (glycogen phosphorylase, muscle associated)
- AGFG2 (ArfGAP with FG repeats 2)
- RWDD2B (RWD domain containing 2B)
- ILDR1 (immunoglobulin like domain containing receptor 1)
- WDR55 (WD repeat domain 55)
- MCAT (malonyl-CoA-acyl carrier protein transacylase)
- SPDYE5 (speedy/RINGO cell cycle regulator family member E5)
- RPL15 (ribosomal protein L15)
- RAC3 (Rac family small GTPase 3)
- CSRP1 (cysteine and glycine rich protein 1)
- HSD17B3 (hydroxysteroid 17-beta dehydrogenase 3)
- DNMT1 (DNA methyltransferase 1)
- HPS1 (HPS1 biogenesis of lysosomal organelles complex 3 subunit 1)
- WDR90 (WD repeat domain 90)
- DMXL2 (Dmx like 2)
- CYP2C8 (cytochrome P450 family 2 subfamily C member 8)
- NAA80 (N-alpha-acetyltransferase 80, NatH catalytic subunit)
- HENMT1 (HEN methyltransferase 1)
- DCAF1 (DDB1 and CUL4 associated factor 1)
- SNAP25 (synaptosome associated protein 25)
- SAMD13 (sterile alpha motif domain containing 13)
- RNF149 (ring finger protein 149)
- CD151 (CD151 molecule (Raph blood group))
- ARTN (artemin)
- BCL9 (BCL9 transcription coactivator)
- DNAAF3 (dynein axonemal assembly factor 3)
- CYB5R1 (cytochrome b5 reductase 1)
- ME3 (malic enzyme 3)
- BTBD6 (BTB domain containing 6)
- CIB1 (calcium and integrin binding 1)
- SDAD1 (SDA1 domain containing 1)
- GEN1 (GEN1 structure-specific endonuclease)
- RNF167 (ring finger protein 167)
- FBXO5 (F-box protein 5)
- CPOX (coproporphyrinogen oxidase)
- RCN3 (reticulocalbin 3)
- APOE (apolipoprotein E)
- TMEM170A (transmembrane protein 170A)
- COMT (catechol-O-methyltransferase)
- SUCLG1 (succinate-CoA ligase GDP/ADP-forming subunit alpha)
- MED7 (mediator complex subunit 7)
- PIP5K1A (phosphatidylinositol-4-phosphate 5-kinase type 1 alpha)
- QDPR (quinoid dihydropteridine reductase)
- GGPS1 (geranylgeranyl diphosphate synthase 1)
- PTGES3 (prostaglandin E synthase 3)
- RNF144B (ring finger protein 144B)
- ARRDC4 (arrestin domain containing 4)
- CMTM1 (CKLF like MARVEL transmembrane domain containing 1)
- ZNF530 (zinc finger protein 530)
- SF3A1 (splicing factor 3a subunit 1)
- HMGA1 (high mobility group AT-hook 1)
- ICE1 (interactor of little elongation complex ELL subunit 1)
- RPS6KL1 (ribosomal protein S6 kinase like 1)
- TERF1 (telomeric repeat binding factor 1)
- ATP6V1G2 (ATPase H+ transporting V1 subunit G2)
- ZIC5 (Zic family zinc finger 5)
- STK31 (serine/threonine kinase 31)
- HIGD1B (HIG1 hypoxia inducible domain family member 1B)
- HYKK (hydroxylysine kinase)
- STBD1 (starch binding domain 1)
- ZHX1 (zinc fingers and homeoboxes 1)
- TUBB1 (tubulin beta 1 class VI)
- FAM171A2 (family with sequence similarity 171 member A2)
- CDC14B (cell division cycle 14B)
- PALD1 (phosphatase domain containing paladin 1)
- VPS13D (vacuolar protein sorting 13 homolog D)
- AP4B1 (adaptor related protein complex 4 subunit beta 1)
- C1QBP (complement C1q binding protein)
- ZDHHC12 (zDHHC palmitoyltransferase 12)
- ATP9A (ATPase phospholipid transporting 9A)
- BLTP3A (bridge-like lipid transfer protein family member 3A)
- ZFAND5 (zinc finger AN1-type containing 5)
- CCDC15 (coiled-coil domain containing 15)
- APOBEC2 (apolipoprotein B mRNA editing enzyme catalytic subunit 2)
- ADGRE5 (adhesion G protein-coupled receptor E5)
- PCDHGA8 (protocadherin gamma subfamily A, 8)
- YWHAG (tyrosine 3-monooxygenase/tryptophan 5-monooxygenase activation protein gamma)
- EEF1A1 (eukaryotic translation elongation factor 1 alpha 1)
- SAMD12 (sterile alpha motif domain containing 12)
- ZNRD2 (zinc ribbon domain containing 2)
- PUS7 (pseudouridine synthase 7)
- NECAP1 (NECAP endocytosis associated 1)
- ATP5MC3 (ATP synthase membrane subunit c locus 3)
- PARP1 (poly(ADP-ribose) polymerase 1)
- NDUFAF3 (NADH:ubiquinone oxidoreductase complex assembly factor 3)
- CTDSP1 (CTD small phosphatase 1)
- ZNF723 (zinc finger protein 723)
- RHOU (ras homolog family member U)
- CA10 (carbonic anhydrase 10 (inactive))
- SPIN4 (spindlin family member 4)
- TNRC6A (trinucleotide repeat containing adaptor 6A)
